CRCGN017_MCF10A.WT.HP_24H:G18
Homo sapiens, Harmonizome dataset Carcinogenome Chemical Perturbation Carcinogenicity Signatures

sirolimus 1.11 um perturbation at 24 h in MCF10A.WT.HP (Carcinogenome)

Set type: small molecule perturbation
Association: gene-small molecule perturbation associations by differential expression of gene following small molecule perturbation
Measurement: gene expression by L1000 assay

Increased expression (42):
SNAP25, GPER1, TIAM1, CERK, DUSP11, CNRIP1, GPATCH8, HMGA2, MEAF6, MYC, ADAT1, PECR, FHL2, TSPAN4, HSD17B11, TGFBR2, RLIM, TCFL5, ZNF862, KIFBP, DCP1A, EIF3L, LARP1, PTK2, CHGB,
RBKS, TXNRD3, CYREN, CD5, STX1A, ERCC1, PABPC3, KLF7, EIF3D, RSBN1, OLA1, STMN2, AKR7A2, UNC13D, DENND1C, PABPC1, ABL1

Decreased expression (39):
ISOC1, SGK1, PRR15L, XPO7, CHMP4B, CIAPIN1, PRCP, ACAA1, DNAJA3, SNX7, INSIG1, TSC22D3, KRT14, BIRC3, FAIM, SLC35A1, WNT2, DCN, FCN3, GDF15, CDPF1, EIF5, SEMA4A, DDIT4, MLLT11,
S100A8, HPGD, EIF2B5, ITGAE, NCAPD2, PAX9, FCHSD2, ABHD4, FPGS, ESRP1, QTMAN, COQ9, CCNC, PLAAT3
